STARD3
Homo sapiens, Harmonizome dataset CM4AI KOLF21J CRISPRi Gene Perturbation Atlas

Set type: gene perturbation
Association: gene-gene perturbation associations by differential expression of gene A following perturbation of gene B
Measurement: gene expression by RNA-seq

Increased expression (200):
LY6G6D, ENTPD3, LMO4, IFIT1B, ADAM20, MYBPC1, UPB1, NPAP1, WFDC6, HTR3C, CDK20, MFAP4, WDR93, BTNL9, FCER1G, QNG1, IQCN, DHRS9, SERPINB4, CD22, PDE6C, PTGDR2, SLC26A1, TUBA3D, FAM3D,
RACGAP1, SLC22A11, TMPRSS11A, HRH1, NKAPL, ATP13A5, AIP, C5orf52, ELAVL4, SERPINA11, NLRP10, RGPD3, TRIM42, CX3CR1, LRRIQ4, S100A1, NPIPA8, HBZ, B3GALT2, ARSF, GRIA2, ANKRD22, NDST4, PCDHB1, SLC35G5,
CDNF, ADTRP, ARHGAP36, UCN2, HBB, LRTM3, OTOA, UNC93A, VGLL2, ZG16, MLN, SMLR1, ASB4, SHROOM4, ELFN2, CES4A, H1-6, ANKRD42-DT, REELD1, SMIM35, CFAP276, MPIG6B, DYNC2I1, CLXN, LOC124901872,
RASD2, SPATA25, GCSAM, C1QTNF9, SLC9A4, PGC, SCRT1, ZIC4, SAMD11, CUL7, OR8D4, PRR18, CLDN24, CELA2A, ZNF705A, DYNLRB2, DYNAP, LTK, DLK1, IL16, IL1R1, C9, TNFRSF14, NAA11, APLNR,
C2CD4B, PCDHGA4, PRR23A, VWA3A, VWA3B, KLK3, TRAPPC4, CHRNA6, PTPN22, MAB21L3, NIPBL, ERICH4, NOG, NUP93, OR56A3, CYSLTR1, GOLGA6B, GOLGA6D, SLC6A17, SERINC1, C8G, PRR35, SPEF1, PBLD, HLA-F,
GPR149, SPATA16, LRRN4, TRIML1, SRD5A2, GOLGA8O, RIIAD1, QRFP, PSG8, TF, ITGAD, HTR1D, RNF208, GSTA1, PRH2, OTOP3, INCA1, CTSW, PHACTR3, CH25H, BHMT2, HTR4, RNF223, FOXP3, NNMT,
DSPP, BPIFC, IFITM10, ANGPTL6, KCNK18, GPR17, DEFB123, GPD1, DBH, TMEM52B, ATOX1, PCDHGA11, SPHK1, NPAS4, STARD5, CPZ, CCL22, OR3A3, MYF5, CARD9, GFI1B, NUTM2A, PLA2G4E, ERMN, SMIM22,
TIGIT, FOXE3, TMEM236, SLC35B1, C21orf58, PPFIA2, PFKFB3, RIBC1, ICAM5, HCN4, KCNMB4, HES4, PTDSS1, MED16, ZNF672, ARHGAP39, ERP44, ZFR2, MCEE, JADE3, DPH6, ZNF227, RNF216, PLD6, HEY2

Decreased expression (86):
MAP3K13 GDF15 DEUP1 TAMALIN ZNF230 SFXN1 UQCRHL SLC35H1 NEMF GMPR2 ATP6V1C1 NOL12 STAU1 CCDC62 DPF2 SPMIP6 CFAP141 FMO3 NOMO1 ACTL6A PHTF1 STARD3 GJD3 ARRB1 PHACTR4
CBX8 ALDH3B1 EFCC1 GABRR3 PFN4 USP35 PROK2 EEF1D KCNA3 PCDHA13 ASB17 NPIPB8 LRRK2 OR2AT4 NXPE1 CCDC13 BTLA PRB2 HNF1A ST6GALNAC2 GLRA3 C17orf113 CMPK2 ACTR3C GRIN1
PVALEF LY6L KCNK13 TMEM176B KLF2 LOC112694756 TERB1 GMNC ZNF75A FAM110D ARHGAP8 ZNF248 CSRNP1 ZNF623 PCM1 BMP8B RPS6KB2 UAP1L1 MROH6 SELENOM RUNDC3A ATG16L2 HOGA1 KRIT1 R3HCC1
LGALS9 S1PR5 LPIN3 FBXO15 BZW1 RALA IL1RAPL1 ZNF304 KCNIP1 MME JPT2
